Organism: Homo sapiens
Source: Enrichr library LINCS L1000 Chem Pert
Set type: genes differentially expressed after treatment with a drug or compound
Resource: https://clue.io/

Up-regulated or higher (156):
ATP5F1D, PPP1CC, HEMK1, TAF4, SIRT3, CETN1, ARHGAP35, RNF167, PTN, HDGFL3, UTP14A, ZNF586, RHOV, BIRC2, PDGFRA, SLC5A6, ANXA4, CALM3, MELK, STIMATE, TLCD3A, CLTA, VWA7, ATP5F1C, FOSL2,
KATNA1, AKR1C2, DICER1, POLE2, NPHS1, PKP3, LAMB4, AKR1B1, TPI1, ESR1, PTK2B, CASP1, BTN2A2, GRN, DDX31, B3GNT1, DDX52, CBX3, COLGALT2, DBH, TRAPPC3, EZH2, CST8, CEP76, CHRNA9,
NTRK2, ZNF821, HIF1A, ARHGAP19, EN1, BCLAF1, ADH5, NREP, PSMD9, HIGD1B, ZC3H7B, CORO1B, KIF5C, C2CD2L, CCL25, REEP5, EZH1, KHDRBS3, HNF4G, NR0B2, EEF1A2, PRY, NPBWR2, KDM4A, ABCA4,
TKFC, ABCA5, CLEC4M, HCRT, IGFBP1, DEFB1, GYG2, BEX4, NKAPD1, IGHM, PHGDH, DCAF11, GABRB3, HNRNPDL, CTBP1, KAT7, PRCP, ATP11A, HIGD2A, HSP90B1, RAD50, ARHGAP33, JPT2, CLCN7, DHRS12,
FBXL12, ERG, CEP72, EDAR, CHD7, HOMER2, GNAI3, SLC35A1, KLF3-AS1, CD84, PSMB8, CCDC59, GHR, ARL4C, ADCY2, COX7C, CCR9, NOTCH1, APOO, YJU2, CAPN10, PLCE1, BTBD7, CPD, RER1,
ARHGEF3, HNRNPAB, DNMT3L, TRIM13, C5, NUP93, FSCN1, MPIG6B, CDC45, ARID1A, ITGB3BP, COPZ2, PRKAG2, DYNLT1, ACSBG1, GTF2H3, CRBN, HLF, GFAP, CCND1, FAIM, CCKAR, HTR3A, DCTD, PPARG,
AQP1, C11orf71, SLC52A1, TBXA2R, MTHFD2, LAP3

Down-regulated or lower (101):
- ABCE1 (ATP binding cassette subfamily E member 1)
- ACO2 (aconitase 2)
- ACOX1 (acyl-CoA oxidase 1)
- ACTR5 (actin related protein 5)
- ADAM17 (ADAM metallopeptidase domain 17)
- ADAM5 (ADAM metallopeptidase domain 5 (pseudogene))
- ADCK2 (aarF domain containing kinase 2)
- AGER (advanced glycosylation end-product specific receptor)
- ANKRD2 (ankyrin repeat domain 2)
- AP3S2 (adaptor related protein complex 3 subunit sigma 2)
- APMAP (adipocyte plasma membrane associated protein)
- APPBP2 (amyloid beta precursor protein binding protein 2)
- ARAP2 (ArfGAP with RhoGAP domain, ankyrin repeat and PH domain 2)
- ARAP3 (ArfGAP with RhoGAP domain, ankyrin repeat and PH domain 3)
- ARFRP1 (ARF related protein 1)
- ARHGEF17 (Rho guanine nucleotide exchange factor 17)
- ARID5B (AT-rich interaction domain 5B)
- ASB1 (ankyrin repeat and SOCS box containing 1)
- ATF4 (activating transcription factor 4)
- ATP2A3 (ATPase sarcoplasmic/endoplasmic reticulum Ca2+ transporting 3)
- ATP5MJ (ATP synthase membrane subunit j)
- ATP6V0A2 (ATPase H+ transporting V0 subunit a2)
- ATP6V1D (ATPase H+ transporting V1 subunit D)
- ATP9A (ATPase phospholipid transporting 9A)
- AVIL (advillin)
- B3GALT1 (beta-1,3-galactosyltransferase 1)
- B4GALT1 (beta-1,4-galactosyltransferase 1)
- BAHCC1 (BAH domain and coiled-coil containing 1)
- BAIAP2L2 (BAR/IMD domain containing adaptor protein 2 like 2)
- BET1 (Bet1 golgi vesicular membrane trafficking protein)
- BIRC7 (baculoviral IAP repeat containing 7)
- BMP6 (bone morphogenetic protein 6)
- BNC2 (basonuclin zinc finger protein 2)
- BRD4 (bromodomain containing 4)
- BRF1 (BRF1 general transcription factor IIIB subunit)
- C6orf62 (chromosome 6 open reading frame 62)
- CACNA1I (calcium voltage-gated channel subunit alpha1 I)
- CACNA1S (calcium voltage-gated channel subunit alpha1 S)
- CALM1 (calmodulin 1)
- CAND2 (cullin associated and neddylation dissociated 2 (putative))
- CAPN1 (calpain 1)
- CAPNS1 (calpain small subunit 1)
- CAPRIN1 (cell cycle associated protein 1)
- CASKIN2 (CASK interacting protein 2)
- CASP3 (caspase 3)
- CD7 (CD7 molecule)
- CDC14B (cell division cycle 14B)
- CEP135 (centrosomal protein 135)
- CHD3 (chromodomain helicase DNA binding protein 3)
- CHKA (choline kinase alpha)
- COL4A6 (collagen type IV alpha 6 chain)
- COPB2 (coat protein complex I subunit beta 2)
- COPS7B (COP9 signalosome subunit 7B)
- COPS8 (COP9 signalosome subunit 8)
- COX7A2 (cytochrome c oxidase subunit 7A2)
- CRYBB1 (crystallin beta B1)
- CSGALNACT2 (chondroitin sulfate N-acetylgalactosaminyltransferase 2)
- CTTN (cortactin)
- CYLC1 (cylicin 1)
- DAXX (death domain associated protein)
- DEGS1 (delta 4-desaturase, sphingolipid 1)
- DSP (desmoplakin)
- EGFR (epidermal growth factor receptor)
- EID1 (EP300 interacting inhibitor of differentiation 1)
- EIF4ENIF1 (eukaryotic translation initiation factor 4E nuclear import factor 1)
- ELK4 (ETS transcription factor ELK4)
- ENOPH1 (enolase-phosphatase 1)
- ENPP1 (ectonucleotide pyrophosphatase/phosphodiesterase 1)
- ETF1 (eukaryotic translation termination factor 1)
- FBRS (fibrosin)
- FBXO38 (F-box protein 38)
- FDFT1 (farnesyl-diphosphate farnesyltransferase 1)
- FERMT2 (FERM domain containing kindlin 2)
- FGF14 (fibroblast growth factor 14)
- GABRR2 (gamma-aminobutyric acid type A receptor subunit rho2)
- GPATCH3 (G-patch domain containing 3)
- GUSBP11 (GUSB pseudogene 11)
- H2AC8 (H2A clustered histone 8)
- HIF1AN (hypoxia inducible factor 1 subunit alpha inhibitor)
- HLA-DRA (major histocompatibility complex, class II, DR alpha)
- ID4 (inhibitor of DNA binding 4)
- IFT74 (intraflagellar transport 74)
- ITCH (itchy E3 ubiquitin protein ligase)
- JMJD6 (jumonji domain containing 6, arginine demethylase and lysine hydroxylase)
- KLK13 (kallikrein related peptidase 13)
- LINC01565 (long independently transcribed non-coding RNA 1565)
- LPGAT1 (lysophosphatidylglycerol acyltransferase 1)
- LSR (lipolysis stimulated lipoprotein receptor)
- NRAS (NRAS proto-oncogene, GTPase)
- OXCT1 (3-oxoacid CoA-transferase 1)
- PIK3R4 (phosphoinositide-3-kinase regulatory subunit 4)
- POP4 (POP4 ribonuclease P/MRP subunit)
- RXYLT1 (ribitol xylosyltransferase 1)
- STAT5B (signal transducer and activator of transcription 5B)
- TALDO1 (transaldolase 1)
- TANC2 (tetratricopeptide repeat, ankyrin repeat and coiled-coil containing 2)
- TERT (telomerase reverse transcriptase)
- TGFBR2 (transforming growth factor beta receptor 2)
- TMEM230 (transmembrane protein 230)
- USP14 (ubiquitin specific peptidase 14)
- XBP1 (X-box binding protein 1)

Gene list: CPC010 A549 6H-BRD-K92317137-10.0
